Gene set: LJP006 MCF7 3H-PD-0325901-1.11
Species: Homo sapiens
Database: Enrichr library LINCS L1000 Chem Pert
Set type: genes differentially expressed after treatment with a drug or compound
Resource: https://clue.io/

Up-regulated or higher (35):
ADD3, ADIRF, ADRB2, BIK, CAV1, CHN1, CSTA, FGFR2, FGFR3, GPM6B, ID3, IFI44L, JUN, KRT5, KRT6A, LEF1, MAFB, MAGEA12, MAGEA3, MAGEA6, MTSS1, MXI1, OLFML2A, PRAME, PRSS21,
RCBTB2, SLC16A1, TBXA2R, TKTL1, TPSAB1, TPSB2, TSC22D1, TUBB2A, WLS, XIST

Down-regulated or lower (33):
- A2M (alpha-2-macroglobulin)
- ACTA2 (actin alpha 2, smooth muscle)
- ADAMTS1 (ADAM metallopeptidase with thrombospondin type 1 motif 1)
- ARMCX2 (armadillo repeat containing X-linked 2)
- BEX1 (brain expressed X-linked 1)
- BHLHE40 (basic helix-loop-helix family member e40)
- CLDN10 (claudin 10)
- DAPK1 (death associated protein kinase 1)
- DUSP4 (dual specificity phosphatase 4)
- FARP1 (FERM, ARH/RhoGEF and pleckstrin domain protein 1)
- FAS (Fas cell surface death receptor)
- GPX3 (glutathione peroxidase 3)
- HAPLN1 (hyaluronan and proteoglycan link protein 1)
- IL1R2 (interleukin 1 receptor type 2)
- KRT19 (keratin 19)
- KRT23 (keratin 23)
- KRT7 (keratin 7)
- MGLL (monoglyceride lipase)
- NPTX2 (neuronal pentraxin 2)
- NTS (neurotensin)
- PPP1R1A (protein phosphatase 1 regulatory inhibitor subunit 1A)
- PTGIS (prostaglandin I2 synthase)
- QPRT (quinolinate phosphoribosyltransferase)
- RGS4 (regulator of G protein signaling 4)
- SDC2 (syndecan 2)
- SELENOP (selenoprotein P)
- SNAP25 (synaptosome associated protein 25)
- SRGN (serglycin)
- STMN2 (stathmin 2)
- TESC (tescalcin)
- THBS1 (thrombospondin 1)
- TIMM9 (translocase of inner mitochondrial membrane 9)
- TNFRSF11B (TNF receptor superfamily member 11b)
